Gene set: CPC012 MCF7 24H-BRD-K08307026-10.0
Species: Homo sapiens
Database: Enrichr library LINCS L1000 Chem Pert
Set type: genes differentially expressed after treatment with a drug or compound
Resource: https://clue.io/

Up-regulated or higher (123):
- GRN (granulin precursor)
- CPD (carboxypeptidase D)
- GYS1 (glycogen synthase 1)
- CEP76 (centrosomal protein 76)
- C19orf53 (chromosome 19 open reading frame 53)
- NPR2 (natriuretic peptide receptor 2)
- EIF3M (eukaryotic translation initiation factor 3 subunit M)
- TCP11L1 (t-complex 11 like 1)
- COLGALT2 (collagen beta(1-O)galactosyltransferase 2)
- MMP1 (matrix metallopeptidase 1)
- SYNGR3 (synaptogyrin 3)
- LONP2 (lon peptidase 2, peroxisomal)
- ETV2 (ETS variant transcription factor 2)
- GADD45B (growth arrest and DNA damage inducible beta)
- ANKMY1 (ankyrin repeat and MYND domain containing 1)
- ZXDC (ZXD family zinc finger C)
- APC2 (APC regulator of Wnt signaling pathway 2)
- ABCA1 (ATP binding cassette subfamily A member 1)
- PKP3 (plakophilin 3)
- ARHGAP22 (Rho GTPase activating protein 22)
- BIRC2 (baculoviral IAP repeat containing 2)
- ERLIN1 (ER lipid raft associated 1)
- NKAPD1 (NKAP domain containing 1)
- EYA2 (EYA transcriptional coactivator and phosphatase 2)
- CEP68 (centrosomal protein 68)
- KIF15 (kinesin family member 15)
- ACVR1 (activin A receptor type 1)
- MLNR (motilin receptor)
- ZWILCH (zwilch kinetochore protein)
- STIMATE (STIM activating enhancer)
- TLCD3A (TLC domain containing 3A)
- CLU (clusterin)
- RNASEH2A (ribonuclease H2 subunit A)
- EDDM3B (epididymal protein 3B)
- GNL3L (G protein nucleolar 3 like)
- APMAP (adipocyte plasma membrane associated protein)
- PSMB5 (proteasome 20S subunit beta 5)
- DCK (deoxycytidine kinase)
- CALM1 (calmodulin 1)
- PCM1 (pericentriolar material 1)
- MIA2 (MIA SH3 domain ER export factor 2)
- AKT1 (AKT serine/threonine kinase 1)
- SLC25A13 (solute carrier family 25 member 13)
- CEP72 (centrosomal protein 72)
- CNPPD1 (cyclin Pas1/PHO80 domain containing 1)
- CORIN (corin, serine peptidase)
- GPC1 (glypican 1)
- CAPRIN1 (cell cycle associated protein 1)
- KCNJ12 (potassium inwardly rectifying channel subfamily J member 12)
- ARHGAP19 (Rho GTPase activating protein 19)
- ESR1 (estrogen receptor 1)
- ENSA (endosulfine alpha)
- COPZ2 (coat protein complex I subunit zeta 2)
- ZWINT (ZW10 interacting kinetochore protein)
- BHLHE40 (basic helix-loop-helix family member e40)
- FCER1G (Fc epsilon receptor Ig)
- ATP6V1F (ATPase H+ transporting V1 subunit F)
- TANK (TRAF family member associated NFKB activator)
- PTGES (prostaglandin E synthase)
- ARL4D (ARF like GTPase 4D)
- KATNA1 (katanin catalytic subunit A1)
- PSMB8 (proteasome 20S subunit beta 8)
- PTPRC (protein tyrosine phosphatase receptor type C)
- HIP1R (huntingtin interacting protein 1 related)
- CDHR1 (cadherin related family member 1)
- GRID2 (glutamate ionotropic receptor delta type subunit 2)
- GOLGA2 (golgin A2)
- ERAL1 (Era like 12S mitochondrial rRNA chaperone 1)
- NR1H2 (nuclear receptor subfamily 1 group H member 2)
- APOE (apolipoprotein E)
- NEU2 (neuraminidase 2)
- HNRNPA3 (heterogeneous nuclear ribonucleoprotein A3)
- HAVCR1 (hepatitis A virus cellular receptor 1)
- FLJ42627 (uncharacterized LOC645644)
- PRY (PTPN13 like Y-linked)
- NOX4 (NADPH oxidase 4)
- ADH5 (alcohol dehydrogenase 5 (class III), chi polypeptide)
- CD300A (CD300a molecule)
- FOXG1 (forkhead box G1)
- KCNJ3 (potassium inwardly rectifying channel subfamily J member 3)
- ZSCAN5A (zinc finger and SCAN domain containing 5A)
- DTNA (dystrobrevin alpha)
- UGT8 (UDP glycosyltransferase 8)
- TRIM13 (tripartite motif containing 13)
- AASS (aminoadipate-semialdehyde synthase)
- ZXDB (zinc finger X-linked duplicated B)
- OGFRL1 (opioid growth factor receptor like 1)
- EPOR (erythropoietin receptor)
- GTF2H3 (general transcription factor IIH subunit 3)
- IQGAP1 (IQ motif containing GTPase activating protein 1)
- PLCE1 (phospholipase C epsilon 1)
- LMO4 (LIM domain only 4)
- COCH (cochlin)
- FAIM (Fas apoptotic inhibitory molecule)
- ITGA2 (integrin subunit alpha 2)
- GBE1 (1,4-alpha-glucan branching enzyme 1)
- APEH (acylaminoacyl-peptide hydrolase)
- SLC2A6 (solute carrier family 2 member 6)
- GHR (growth hormone receptor)
- IFT122 (intraflagellar transport 122)
- ALDH1L1 (aldehyde dehydrogenase 1 family member L1)
- NOP14-AS1 (NOP14 antisense RNA 1)
- CACNG5 (calcium voltage-gated channel auxiliary subunit gamma 5)
- DCAF11 (DDB1 and CUL4 associated factor 11)
- KIR2DS5 (killer cell immunoglobulin like receptor, two Ig domains and short cytoplasmic tail 5)
- CALU (calumenin)
- APBA1 (amyloid beta precursor protein binding family A member 1)
- PTK2B (protein tyrosine kinase 2 beta)
- HOMER2 (homer scaffold protein 2)
- SNCA (synuclein alpha)
- PAX4 (paired box 4)
- CDC42EP1 (CDC42 effector protein 1)
- TENT4A (terminal nucleotidyltransferase 4A)
- DLEC1 (DLEC1 cilia and flagella associated protein)
- ECH1 (enoyl-CoA hydratase 1)
- HTR3A (5-hydroxytryptamine receptor 3A)
- MS4A12 (membrane spanning 4-domains A12)
- CDKN2D (cyclin dependent kinase inhibitor 2D)
- LMF2 (lipase maturation factor 2)
- EPS8L2 (EPS8 signaling adaptor L2)
- ZSWIM1 (zinc finger SWIM-type containing 1)
- ABCC6 (ATP binding cassette subfamily C member 6)
- VWA7 (von Willebrand factor A domain containing 7)

Down-regulated or lower (132):
- CD47 (CD47 molecule)
- CYLD (CYLD lysine 63 deubiquitinase)
- BTN3A1 (butyrophilin subfamily 3 member A1)
- CEP57 (centrosomal protein 57)
- CIC (capicua transcriptional repressor)
- CRISP3 (cysteine rich secretory protein 3)
- GPD2 (glycerol-3-phosphate dehydrogenase 2)
- FUT2 (fucosyltransferase 2 (H blood group))
- CHMP2B (charged multivesicular body protein 2B)
- ADAM5 (ADAM metallopeptidase domain 5 (pseudogene))
- GRK3 (G protein-coupled receptor kinase 3)
- ZMYM2 (zinc finger MYM-type containing 2)
- COASY (Coenzyme A synthase)
- CD7 (CD7 molecule)
- FPGT (fucose-1-phosphate guanylyltransferase)
- GTF2A1 (general transcription factor IIA subunit 1)
- MRPS2 (mitochondrial ribosomal protein S2)
- AASDHPPT (aminoadipate-semialdehyde dehydrogenase-phosphopantetheinyl transferase)
- CCDC33 (coiled-coil domain containing 33)
- CDH18 (cadherin 18)
- ABHD2 (abhydrolase domain containing 2, acylglycerol lipase)
- CCL5 (C-C motif chemokine ligand 5)
- AMD1 (adenosylmethionine decarboxylase 1)
- ELMO1 (engulfment and cell motility 1)
- H2AZ2 (H2A.Z variant histone 2)
- EED (embryonic ectoderm development)
- CTNS (cystinosin, lysosomal cystine transporter)
- ARHGEF10 (Rho guanine nucleotide exchange factor 10)
- ASB1 (ankyrin repeat and SOCS box containing 1)
- ATP9A (ATPase phospholipid transporting 9A)
- GPR25 (G protein-coupled receptor 25)
- EEF1D (eukaryotic translation elongation factor 1 delta)
- FYN (FYN proto-oncogene, Src family tyrosine kinase)
- BCAR3 (BCAR3 adaptor protein, NSP family member)
- EGFR (epidermal growth factor receptor)
- CD33 (CD33 molecule)
- CLDN9 (claudin 9)
- TGFBR2 (transforming growth factor beta receptor 2)
- ARIH2 (ariadne RBR E3 ubiquitin protein ligase 2)
- STAT5B (signal transducer and activator of transcription 5B)
- IFNA2 (interferon alpha 2)
- DUSP3 (dual specificity phosphatase 3)
- FER1L4 (fer-1 like family member 4 (pseudogene))
- ARL1 (ARF like GTPase 1)
- EIF4G1 (eukaryotic translation initiation factor 4 gamma 1)
- ZNF862 (zinc finger protein 862)
- COL5A1 (collagen type V alpha 1 chain)
- DSCC1 (DNA replication and sister chromatid cohesion 1)
- KYAT3 (kynurenine aminotransferase 3)
- C2CD2 (C2 calcium dependent domain containing 2)
- CDKL5 (cyclin dependent kinase like 5)
- GFI1B (growth factor independent 1B transcriptional repressor)
- PAFAH1B3 (platelet activating factor acetylhydrolase 1b catalytic subunit 3)
- FGFR2 (fibroblast growth factor receptor 2)
- SATB1 (SATB homeobox 1)
- MNAT1 (MNAT1 component of CDK activating kinase)
- ANKRD36BP2 (ankyrin repeat domain 36B pseudogene 2)
- FGF18 (fibroblast growth factor 18)
- CES3 (carboxylesterase 3)
- FERMT2 (FERM domain containing kindlin 2)
- CD86 (CD86 molecule)
- DAXX (death domain associated protein)
- FOXJ3 (forkhead box J3)
- ANXA2 (annexin A2)
- ARRB2 (arrestin beta 2)
- ADCY1 (adenylate cyclase 1)
- IL1R1 (interleukin 1 receptor type 1)
- ARHGEF40 (Rho guanine nucleotide exchange factor 40)
- HIF1A (hypoxia inducible factor 1 subunit alpha)
- COA1 (cytochrome c oxidase assembly factor 1)
- BAD (BCL2 associated agonist of cell death)
- AAGAB (alpha and gamma adaptin binding protein)
- ZC2HC1C (zinc finger C2HC-type containing 1C)
- PPP1R13B (protein phosphatase 1 regulatory subunit 13B)
- IKBKB (inhibitor of nuclear factor kappa B kinase subunit beta)
- ARHGDIB (Rho GDP dissociation inhibitor beta)
- DBN1 (drebrin 1)
- TOR1A (torsin family 1 member A)
- OXCT1 (3-oxoacid CoA-transferase 1)
- EFCAB14 (EF-hand calcium binding domain 14)
- APAF1 (apoptotic peptidase activating factor 1)
- CNTLN (centlein)
- H2BC5 (H2B clustered histone 5)
- FUBP1 (far upstream element binding protein 1)
- GUCA2B (guanylate cyclase activator 2B)
- YRDC (yrdC N6-threonylcarbamoyltransferase domain containing)
- ACTB (actin beta)
- GNAS (GNAS complex locus)
- COL4A6 (collagen type IV alpha 6 chain)
- NR0B1 (nuclear receptor subfamily 0 group B member 1)
- FAM13A (family with sequence similarity 13 member A)
- HLA-DRB6 (major histocompatibility complex, class II, DR beta 6 (pseudogene))
- ANKRD2 (ankyrin repeat domain 2)
- CD84 (CD84 molecule)
- ASTN1 (astrotactin 1)
- AMH (anti-Mullerian hormone)
- DEGS1 (delta 4-desaturase, sphingolipid 1)
- ANXA5 (annexin A5)
- MYL9 (myosin light chain 9)
- ENOPH1 (enolase-phosphatase 1)
- HPGDS (hematopoietic prostaglandin D synthase)
- CCDC40 (coiled-coil domain 40 molecular ruler complex subunit)
- GUCY1A2 (guanylate cyclase 1 soluble subunit alpha 2)
- CNNM2 (cyclin and CBS domain divalent metal cation transport mediator 2)
- ARMC8 (armadillo repeat containing 8)
- CNIH1 (cornichon family member 1)
- ACOT7 (acyl-CoA thioesterase 7)
- TIMM17B (translocase of inner mitochondrial membrane 17B)
- HROB (homologous recombination factor with OB-fold)
- MSH6 (mutS homolog 6)
- KIFBP (kinesin family binding protein)
- CELSR3 (cadherin EGF LAG seven-pass G-type receptor 3)
- PHC1 (polyhomeotic homolog 1)
- ATP5MJ (ATP synthase membrane subunit j)
- GORASP2 (golgi reassembly stacking protein 2)
- AGXT (alanine--glyoxylate aminotransferase)
- AMPH (amphiphysin)
- ACTR5 (actin related protein 5)
- ATP6V1D (ATPase H+ transporting V1 subunit D)
- PSME2 (proteasome activator subunit 2)
- CENPA (centromere protein A)
- RPN1 (ribophorin I)
- CHKA (choline kinase alpha)
- CHIC2 (cysteine rich hydrophobic domain 2)
- PDE4DIP (phosphodiesterase 4D interacting protein)
- AP4S1 (adaptor related protein complex 4 subunit sigma 1)
- CALM1 (calmodulin 1)
- ANKLE2 (ankyrin repeat and LEM domain containing 2)
- ASPN (asporin)
- GPATCH3 (G-patch domain containing 3)
- GABRR2 (gamma-aminobutyric acid type A receptor subunit rho2)
- LSR (lipolysis stimulated lipoprotein receptor)
